Set: UBA2
Species: Homo sapiens
Database: Harmonizome dataset CM4AI KOLF21J CRISPRi Gene Perturbation Atlas
Description: ubiquitin-like modifier activating enzyme 2. Posttranslational modification of proteins by the addition of the small protein SUMO (see SUMO1; MIM 601912), or sumoylation, regulates protein structure and intracellular localization. SAE1 (MIM 613294) and UBA2 form a heterodimer that functions as a SUMO-activating enzyme for the sumoylation of proteins (Okuma et al., 1999 [PubMed 9920803]).[supplied by OMIM, Mar 2010] (NCBI Entrez Gene Database, 10054)
Set type: gene perturbation
Association: gene-gene perturbation associations by differential expression of gene A following perturbation of gene B
Measurement: gene expression by RNA-seq

Increased expression (296):
PRAME, VWA5B1, TCL1A, TCL1B, MANSC4, SPOCD1, RSPO1, MUSK, NEU4, ADAD2, C11orf86, TRIM77, SLC39A5, C6orf58, PAX3, PTH2, RXFP1, TXNDC8, UGT1A8, PNMA6A, MYRF, HES7, HES3, VSTM2A, WT1,
AADACL4, UCP3, MUC5B, SLC5A11, BRINP3, CYP4F12, ATG4A, CHRNB2, LOC105378220, ITIH4, KCNU1, TP53INP2, EPHB1, CENPU, EMCN, PANO1, CCDC83, RNASEL, CORO6, ACOT12, TAS2R19, GADL1, OXTR, USP50, SHISA7,
KCNIP2, GPR183, CRX, OR6A2, FABP12, F2, WNT8B, LRRC61, BTBD18, GRHL3, COXFA4L2, SIM1, HTRA4, RHCG, POM121L2, STX1A, FIMP1, FMO2, CEACAM8, C1QTNF9B, PROC, IMPG1, BCO2, LTB4R2, PCDHGA9,
PLG, LOC124903233, LOC124904542, SHLD3, H3-7, H2AC4, DNAAF6, JHY, DEFB131B, CATSPERZ, CCN5, H3C1, CFAP65, DLK2, PNPLA7, HAL, MEOX1, C3orf80, NXPE1, CRLF2, IRF5, CCDC17, PTPRB, PRB3, ACOT1,
IL36G, CRYAB, ABCC9, MEOX2, SUMO2, SCRT1, ARHGAP15, SAMD11, ABHD15, S100B, SPDYA, SLC12A1, C1QTNF3, RUNX3, RNF113B, REC114, NHLRC1, HAPLN2, ALK, HIGD1C, BATF2, CLRN1, ANKRD63, HOGA1, CDHR4,
CAMK2A, GOLGA6B, CALHM2, C10orf71, MAB21L1, EMP1, CCDC184, MUC13, CEBPA, ERICH6, GAGE10, RAB3IL1, DMTN, TMEM61, STAB2, TTBK1, APOF, ZNF365, PCDHGB1, ENDOU, GAL3ST2, ACOX2, CCDC158, LYL1, SLC22A24,
POU4F1, GPR149, SPATA16, BCL2A1, TNNT1, PCSK4, ALOX12B, MAP1A, GOLGA8K, GOLGA8H, PDK4, SLC36A3, NYX, CDH22, SEL1L2, KLK12, FBXL22, CHRNA6, SVOP, SLCO2B1, ITGA11, RIPPLY2, TF, SPHKAP, CDH17,
CLEC4A, LYPD5, ITGAL, TGM6, CACNG3, DNAH8, SNTN, NOS2, RTN4RL1, SHBG, DAND5, ASCL1, GPRC5D, ACTR3C, NLRP3, KCNH5, AOC3, C5AR2, SMOX, AMPD1, NELL1, PSMA8, ZBED8, SLC24A5, SLX1A,
STMND1, FOXP3, COG1, MAP4K2, LAT2, KCNJ2, BACH2, RBFOX3, MB21D2, JUNB, ISM1, CRIP2, NFIB, FSCN1, MGST2, CD2BP2, SET, ADRA2B, HEXD, JOSD2, UPK2, PLEKHB1, NUP93, CDH15, SMIM10L1,
PCOLCE2, OR2A5, GAS1, IRX4, SEMA6D, PGM3, GPX7, IPO13, GIPC1, RAB42, CALML4, H1-3, PUDP, NAAA, EPS15, LRRC8A, SUOX, MYL9, SRSF2, PCDH1, FGF12, PTPN2, MEN1, EIF3L, KCND2,
RNF38, PPP3CA, MTFR1, ARHGAP12, ING2, ATP11A, UFC1, EPPK1, AGO2, FADS1, WDR19, BAIAP2, CCNT1, DYNC2I2, NUDT5, TAF5, FBH1, SIPA1L3, PALS1, BST2, HSP90AB1, KCNMA1, FUNDC1, TIMELESS, CERS5,
NOL4, MGAT4A, SH3RF1, SLC12A7, RUFY2, LAS1L, RFTN2, MTPAP, GNG3, ARHGEF10L, RNF25, GPRASP2, CTNNB1, ZNF730, PLEKHA2, MUTYH, PAK5, BRME1, PMPCB, PDE5A, ECHDC1

Decreased expression (155):
ENDOD1, ZFP36, GRID2, COMMD8, ENOX1, WDR49, RAB37, NPIPB11, ZFAND2B, NOL12, STARD5, ICOSLG, FOSL1, ARFGAP1, GFOD1, NRIP3, WDR55, RASIP1, VENTX, ZNF524, RBM11, TRIM3, RLN2, SNTA1, NPDC1,
SEC24A, CHURC1, COPS5, PPP2R5D, NABP1, ADAMTS4, GHDC, RADX, CLCNKB, REEP1, FGD3, BRICD5, TGM2, DCDC2, SMIM17, DPEP1, COL8A2, ZNF404, MMP19, NOL3, GREM2, ZNF319, MEP1B, TAS2R30, NPM2,
DPP4, RASGRP4, CLDN19, VSTM5, TMEM31, LHX8, LYPD3, NAT1, MRGPRF, CEND1, MPZL2, ZNF624, MEDAG, GLYCTK, LYSMD1, FBXO32, NR1I2, DACT2, SCN4B, CACNG4, SYPL2, BEST2, TBX10, SPAAR, RGS7BP,
LLGL1, VAMP1, ZNF473, PEX39, SLC2A3, ATF1, CHKB, H1-2, HSPE1, SNAPC4, ATP5IF1, DNM3, USP27X, PKD1L3, ARSD, EFCAB5, DTX2, ZNF223, LGALS3, H2BC14, KAT7, HACL2, CA13, RNF144B, SP110,
COL14A1, MAST3, FKBP7, ALYREF, ECH1, PITHD1, SMG5, DKK3, NKX1-2, SLC35E3, ALG9, COG6, MLH3, MOB1B, DZIP1L, RPS15, PRXL2A, PRPF8, SSNA1, ZNF81, MON2, SCGB3A2, GPER1, INSR, NUMB,
DAPK2, ZNF251, RNF146, BMP6, AASDH, MRPS30, SRA1, ZNF681, ZNF311, G3BP2, COL11A1, NSMCE3, ALKBH5, PRRG2, CEP170, SSPN, SF3A1, PHIP, ZNF185, NDC1, WDR45B, FAM193B, EFTUD2, DENND10, GBF1,
CUL7, DDR1, TUBGCP4, MISFA, ACP6
